# TOR2A

Organism: Homo sapiens
Source: CM4AI KOLF21J CRISPRi Gene Perturbation Atlas, Harmonizome

Up-regulated genes (234):
AANAT, ABCA13, ABCC3, ABCG4, ACTL10, ADAM29, ALDOC, AMIGO1, ANKRD26, APOL3, ARGFX, ARL14EPL, ARRB1, ASCL3, ASCL5, ATG16L2, B3GNT4, BBS9, BCL6B, BTLA, C19orf73, C1orf146, C1QTNF1, C20orf204, C22orf15,
C7orf57, CACNA2D4, CAGE1, CALR3, CAPS, CATSPERD, CCDC196, CCL25, CCNI2, CD248, CEACAM16, CENPV, CFAP100, CKB, CLEC19A, CLPSL1, CNDP1, CNGB3, CNPY2, COL15A1, CREG2, CTSS, DENND6B, DEXI, DIS3,
DNAH10, DRICH1, DYRK3, DYTN, EFCAB3, EFNB3, EIF2B2, ELAVL4, EMILIN1, ENO2, EPCIP, ESRRB, EVC, FAM229A, FAM90A26, FOXC2, FOXD1, FOXJ2, FOXP3, GARIN1B, GC, GCKR, GINS4, GJB1, GMNC,
GNA15, GNLY, GOLGA6L7, GSTM2, GTF2A1L, H3C14, HAPSTR2, HCRT, HLA-DOB, HNRNPA1L2, HRAS, IL15RA, IL4I1, IL6, INSL3, INSM1, IQCN, ITGB3, ITLN2, KLF1, KLK14, KMO, KRTAP13-4, L3MBTL2, LCN10,
LDB3, LGR5, LIME1, LIX1, LMNTD2, LOC124902436, LONRF3, LRG1, LRRC15, LRRC55, LRRC66, LYPD3, LYST, MAGIX, MBD3L3, MBOAT4, MKNK2, MLST8, MMD2, MOSPD1, MRPL37, MS4A3, MUCL1, MUCL3, NDUFA7,
NDUFS1, NHLRC4, NICN1, NLRC3, NME9, NPNT, NUDT18, NUTM2E, OGA, OR52A5, OR6F1, OR8D4, OSCP1, OTUD7B, PAK5, PANO1, PCDHA13, PDE1C, PDE7B, PDF, PDZRN4, PFN2, PFN4, PGAP2, PIEZO1,
PLET1, PNPO, PODNL1, POLR3A, POU3F2, PPBP, PPIH, PPP1R21, PPP2R1B, PRDM4, PRDM6, PRDX2, PRR4, PRRT1, PSCA, PTGER4, PTGS1, RAB6D, RABL2A, RASD2, RASSF6, RHCG, RNF222, RPP38, RPUSD1,
RSPH10B, RSPH6A, SAMD7, SEPHS2, SHISA7, SIX6, SKOR2, SLC25A45, SLC4A11, SLC6A13, SLC7A4, SLC7A9, SLURP2, SMAP1, SMIM36, SNAPIN, SOSTDC1, SOWAHA, SOX10, SOX14, SP100, SPAG5, SPDYE17, SPINK4, SPMIP3,
SPMIP4, SPON2, SRMS, STAP2, STUM, SULT1A3, TAF10, TAF7L, TAPBPL, TCEANC, TCHP, TEKT5, TEX55, TIGD6, TLE6, TMEM183A, TMOD3, TMPRSS5, TNFSF10, TPPP2, TRIM26, TSGA10, TSSK1B, TUBAL3, UPK3B,
VNN2, VWA3A, WDR12, WFDC13, WNT3A, XKR5, ZC2HC1B, ZC3HAV1L, ZNF764
